CPC005 A549 6H-fisetinidol-10.0
Homo sapiens, Enrichr library LINCS L1000 Chem Pert

Set type: genes differentially expressed after treatment with a drug or compound
Resource: https://clue.io/

Up-regulated or higher (23):
ZNHIT2 KIF2C CRY2 ANKRA2 ZSCAN12 ATP6V0E1 ATP2B3 NUP188 ZNF783 CNPPD1 MEAK7 CDV3 HADHA ZNF79 ZNHIT6 ASPH KAT8 FUT9 SEC22B ZNF787 ZNHIT3 JMJD6 ASS1

Down-regulated or lower (27):
ADAMTS8, ENDOU, CLN3, IL17RC, CD81, GPR85, DCT, IL21R, NABP2, ERG, BNC2, ATF4, ANKRD36BP2, PPFIBP2, CCND3, MSX1, MIR9-1HG, KCTD5, C8A, PPIA, TCF20, GGCX, QKI, S100A13, DNAH3,
BABAM2, CAPG
